Screen Isoginkgetin Blocks Elongation GSE86857 5
Homo sapiens, Enrichr library RNAseq Automatic GEO Signatures Human

Study: GSE86857
Set type: genes differentially expressed between conditions of a GEO RNA-seq study

Up-regulated or higher (250):
A2M ACLY ACSL4 ACTB ACTG1 ACTN1 ACTN4 AHNAK2 AKAP12 ALCAM ALDH1B1 ANXA1 ANXA2 ANXA5 AP2B1 APP ARCN1 ARHGAP5 ARL6IP1 ARPC2 ARPC4 ATP1A1 ATP5PB ATP6V1A ATXN10
BASP1 BTF3 C8orf33 CALD1 CALM1 CANX CAP1 CAPN2 CAPZA1 CAPZB CAST CAVIN1 CCND1 CCT5 CD24 CD44 CD59 CDH2 CDKN2A CENPF CERS6 CFL1 CLIC1 CLIC4 CLTA
CNBP CNN2 COL3A1 COL4A1 COL4A2 COL5A1 CORO1C CSDE1 CSRP1 CTNNA1 CTNNB1 CUL4B CYP3A5 CYP51A1 DDX21 DHCR24 DNAJA1 DPYSL3 DSG2 DSTN EBNA1BP2 EDIL3 EEF1A1 EEF1G EID1
EIF4H EIF5A ENAH ENO1 ETF1 EZR FASN FAT1 FBLN1 FBN1 FDFT1 FKBP4 FLNA FLNC FN1 FSCN1 FSTL1 FTH1 GALNT1 GAPDH GDI2 GNAS GNB1 GNG12 GOLGA4
HDLBP HIF1A HLA-B HMGCR HMGCS1 HSP90AA1 HSP90AB1 HSP90B1 HSPD1 IDI1 IGFBP7 IL6ST INSIG1 IQGAP1 IRAK1 ITGA6 ITGAV ITGB1 KDELR2 KIF5B KRT17 KRT8 LAMA4 LAMB1 LAMP1
LAMP2 LDHA LDHB LGALS1 LMNA LPL LRRC58 LRRC59 LSS MAP1B MAPRE1 MORF4L2 MRFAP1 MSN MYH10 MYH9 MYL12A MYL12B MYL6 MYO10 NACA NOLC1 NPM1 NPR3 NQO1
NUCKS1 NUCLEOLIN OXCT1 P4HB PALLD PALM2AKAP2 PEG10 PFN1 PGAM1 PIEZO2 PLOD2 PLS3 PPIA PPIB PRDX1 PRDX5 PRUNE2 PSAP PSMC2 PTGFRN PTMA PTP4A2 PXDN RAI14 RHOA
RP11-38O23.4 RPL11 RPL19 RPL24 RPL26 RPL7 RPL8 RPL9P8 RPS6 RTN4 S100A16 SBDS SC5D SCARA3 SCD SCRN1 SDC2 SEC13 SEMA3C SEPTIN11 SERBP1 SF3B1 SLC6A6 SMC2 SPINK6
SQLE SRP14 ST13 STC2 STOM TAGLN TAGLN2 TARS1 TAX1BP1 TCP1 TGFBI THBS1 TIMP2 TLN1 TMEM123 TMEM97 TMOD3 TMSB10 TMSB4X TPI1 TPM1 TPM2 TPM3 TPM4 TUB
TUBA1B TUBB TXN UBB UBC UQCRC1 UQCRH VCP VDAC1 VIM WDR1 WNT5A XRCC5 XRCC6 YBX1 YWHAB YWHAE YWHAG YWHAQ YWHAZ ZBTB38 ZC3H15 ZFP91 ZFR ZNF622

Down-regulated or lower (250):
NDRG1 AC083899.1 AP004289.1 RABGGTB TSPAN14 ABCC2 PFAS TPT1 HSPA8 RPS2 CLK3 C19orf48P RPS20 RPL13A RP11-423H2.1 EML2 RPS3A GRAMD4P3 FSD2 LRRC26 RPL17 RASEF DNAJB12 GPRC5A H3C15
B3GALT4 SLC7A2 SHF PTCH2 TSPAN8 PHB2 ASS1 H2AC6 JAM3 PLEKHJ1 SGK1 AFG3L1P RPL10 PLEKHA6 SLC35E3 H4C8 SLC12A3 CDC5L MT-ND5 RANBP1 RP11-1280N14.3 SUZ12P1 EIF4A1 TMC5 RPLP2
FANCA TTC19 TXNIP RPL27A SNHG33 SH3GLB2 RPL18A RPL23 ADCY9 WDPCP SRSF5 RPL3 PRSS12 H3C8 KDM2B SCYL3 B3GNT7 NUTM2HP H2AX TTI2 CSKMT TAF1D RPS8 RPL13 H3C10
SINHCAFP3 EZH2 RPL23A ZNG1E NPM1P14 KAT7 DBP GUCY2EP TMEM107 BMP5 KLLN ZNF302 TRMT5 SETD6 PPP1R10 MZF1 BORCS8 KLRC4-KLRK1 DDX39B SUPT7L BRF1 EIF4A2 RP11-488L18.4 ANGEL1 PLCH2
RAD51D PRRG3 H2BC4 H2BC5 NPIPA8 RP11-47I22.4 TMEM214 SEMA6D AKAP13 DUSP2 RPL21 SRP54-AS1 RMND5B ZNF432 CH17-270A2.2 POLR2J3 MICA EZH1 BEST1 RBMX TYSND1 H2BC8 MST1R AUP1 RPS18
TSPAN31 PMS2P2 SLC25A29 SSBP2 TM4SF1 H2AC13 DGCR8 SNHG32 SULT1A1 NOP56 MOCOS H2BC9 MOV10 H3C14 ODF2L DKK1 H4C9 H1-4 ADAMTS1 ARRDC1 PRTG RPSA C15orf40 MTND1P23 POC1B-GALNT4
ASPSCR1 CBS AC010970.2 CTC1 MYPN SPIRE2 USP8 GLRX5 RIMKLB NOP53 H2AC11 PDE10A H2AC10P LRRC37A H2BC13 INTS6 SEMA4A CACNA1D GABRE SFT2D3 NFKBIA RPL5 RHOF PRDM15 RPL7A
GNL3 MAP1LC3B ZNF740 SIAE WDR6 MRPS25 ZNF333 HNRNPRP1 CSAD RPS11 ADGRE2 RPS13 RP11-101O6.2 AZIN1 CCDC90B RPL12P16 H4C2 MTND5P11 FASTKD4 VMP1 SLC25A45 SHISA9 UNC5B TMEM138 BRD7P4
NAV3 LTO1 ARID5B SPPL2B HINT3 CHST12 RP3-403A15.5 ADM CCNL1 CFAP54 H4C16 ZCCHC8 COX7C MT-ND6 H2BC7 RPL32 H4C5 PMS2P10 RPL22L1 PDCD11 RP1-34B20.21 H2BC15 HTN1 ID1 LOC102724594
PPM1N ZNF638 RPL4 BEST2 DNAI7 HERC2P3 CCDC92B MT-ND3 RP1-76C18.1 ZMYM2 AHSA2P TGIF1 ESRP2 CARD9 SPATA17 BNIP3P25 FGF23 CPA4 RACK1 DKC1 H2AC8 RFC4 MTND4P12 KDM6A H4C14
